# LJP005 HEPG2 24H-mitoxantrone-0.12

Organism: Homo sapiens
Source: Enrichr library LINCS L1000 Chem Pert
Set type: genes differentially expressed after treatment with a drug or compound
Resource: https://clue.io/

Up-regulated or higher (110):
- ABCA1 (ATP binding cassette subfamily A member 1)
- ABCG1 (ATP binding cassette subfamily G member 1)
- ACTN1 (actinin alpha 1)
- ADGRG1 (adhesion G protein-coupled receptor G1)
- AGR2 (anterior gradient 2, protein disulphide isomerase family member)
- ALCAM (activated leukocyte cell adhesion molecule)
- ALDH5A1 (aldehyde dehydrogenase 5 family member A1)
- ALOX5 (arachidonate 5-lipoxygenase)
- AMIGO2 (adhesion molecule with Ig like domain 2)
- ATP1B1 (ATPase Na+/K+ transporting subunit beta 1)
- BHLHE41 (basic helix-loop-helix family member e41)
- BTG2 (BTG anti-proliferation factor 2)
- CD24 (CD24 molecule)
- CD52 (CD52 molecule)
- CD9 (CD9 molecule)
- CDKN1A (cyclin dependent kinase inhibitor 1A)
- CHGB (chromogranin B)
- CHST15 (carbohydrate sulfotransferase 15)
- CRISPLD2 (cysteine rich secretory protein LCCL domain containing 2)
- CSTA (cystatin A)
- CTSB (cathepsin B)
- CXCL13 (C-X-C motif chemokine ligand 13)
- DDB2 (damage specific DNA binding protein 2)
- DKK3 (dickkopf Wnt signaling pathway inhibitor 3)
- DSP (desmoplakin)
- DST (dystonin)
- DUSP1 (dual specificity phosphatase 1)
- DUSP14 (dual specificity phosphatase 14)
- DUSP5 (dual specificity phosphatase 5)
- ENO2 (enolase 2)
- FAS (Fas cell surface death receptor)
- FDXR (ferredoxin reductase)
- FXYD3 (FXYD domain containing ion transport regulator 3)
- GABARAPL1 (GABA type A receptor associated protein like 1)
- GM2A (ganglioside GM2 activator)
- GPC1 (glypican 1)
- GPX1 (glutathione peroxidase 1)
- GSDME (gasdermin E)
- GSN (gelsolin)
- H2AC6 (H2A clustered histone 6)
- ID2 (inhibitor of DNA binding 2)
- IGFBP3 (insulin like growth factor binding protein 3)
- INHBA (inhibin subunit beta A)
- INPP1 (inositol polyphosphate-1-phosphatase)
- ISG15 (ISG15 ubiquitin like modifier)
- ITGA3 (integrin subunit alpha 3)
- ITGA6 (integrin subunit alpha 6)
- ITGAM (integrin subunit alpha M)
- ITGAV (integrin subunit alpha V)
- KCNMA1 (potassium calcium-activated channel subfamily M alpha 1)
- KCNN4 (potassium calcium-activated channel subfamily N member 4)
- KLF4 (KLF transcription factor 4)
- KRT17 (keratin 17)
- KRT18 (keratin 18)
- KRT23 (keratin 23)
- KRT6A (keratin 6A)
- KRT7 (keratin 7)
- LAMB3 (laminin subunit beta 3)
- LAMC2 (laminin subunit gamma 2)
- LRP10 (LDL receptor related protein 10)
- LYPD1 (LY6/PLAUR domain containing 1)
- LYZ (lysozyme)
- MAF (MAF bZIP transcription factor)
- MAP1B (microtubule associated protein 1B)
- MDM2 (MDM2 proto-oncogene)
- MICALL1 (MICAL like 1)
- MIR22HG (MIR22 host gene)
- MNAT1 (MNAT1 component of CDK activating kinase)
- MT1X (metallothionein 1X)
- MVP (major vault protein)
- MXRA7 (matrix remodeling associated 7)
- NCAM1 (neural cell adhesion molecule 1)
- NCF2 (neutrophil cytosolic factor 2)
- PERP (p53 apoptosis effector related to PMP22)
- PHLDA1 (pleckstrin homology like domain family A member 1)
- PIK3IP1 (phosphoinositide-3-kinase interacting protein 1)
- PIP (prolactin induced protein)
- PLAT (plasminogen activator, tissue type)
- PLXNB2 (plexin B2)
- POLD4 (DNA polymerase delta 4, accessory subunit)
- QPCT (glutaminyl-peptide cyclotransferase)
- RAB31 (RAB31, member RAS oncogene family)
- RIOK3 (RIO kinase 3)
- RPS27L (ribosomal protein S27 like)
- S100A2 (S100 calcium binding protein A2)
- S100P (S100 calcium binding protein P)
- SCNN1A (sodium channel epithelial 1 subunit alpha)
- SCPEP1 (serine carboxypeptidase 1)
- SDC4 (syndecan 4)
- SEMA3C (semaphorin 3C)
- SERPINB5 (serpin family B member 5)
- SERPINE1 (serpin family E member 1)
- SESN1 (sestrin 1)
- SFN (stratifin)
- SH3BGRL3 (SH3 domain binding glutamate rich protein like 3)
- SH3BP4 (SH3 domain binding protein 4)
- SHC1 (SHC adaptor protein 1)
- SLC39A6 (solute carrier family 39 member 6)
- TFF1 (trefoil factor 1)
- TIAM1 (TIAM Rac1 associated GEF 1)
- TIGAR (TP53 induced glycolysis regulatory phosphatase)
- TIMP1 (TIMP metallopeptidase inhibitor 1)
- TNFRSF10B (TNF receptor superfamily member 10b)
- TP63 (tumor protein p63)
- TRIM22 (tripartite motif containing 22)
- TRIM29 (tripartite motif containing 29)
- TWF2 (twinfilin actin binding protein 2)
- XIST (X inactive specific transcript)
- YPEL5 (yippee like 5)
- ZMAT3 (zinc finger matrin-type 3)

Down-regulated or lower (103):
- ADH5 (alcohol dehydrogenase 5 (class III), chi polypeptide)
- AGT (angiotensinogen)
- AMD1 (adenosylmethionine decarboxylase 1)
- ANP32E (acidic nuclear phosphoprotein 32 family member E)
- ASRGL1 (asparaginase and isoaspartyl peptidase 1)
- AURKA (aurora kinase A)
- AURKB (aurora kinase B)
- BEX1 (brain expressed X-linked 1)
- BIRC5 (baculoviral IAP repeat containing 5)
- BRCA1 (BRCA1 DNA repair associated)
- BUB1 (BUB1 mitotic checkpoint serine/threonine kinase)
- CAST (calpastatin)
- CCNA2 (cyclin A2)
- CCNB2 (cyclin B2)
- CDC25A (cell division cycle 25A)
- CDC6 (cell division cycle 6)
- CDC7 (cell division cycle 7)
- CDCA3 (cell division cycle associated 3)
- CDCA4 (cell division cycle associated 4)
- CDK1 (cyclin dependent kinase 1)
- CDKN3 (cyclin dependent kinase inhibitor 3)
- CDT1 (chromatin licensing and DNA replication factor 1)
- CENPA (centromere protein A)
- CENPF (centromere protein F)
- CENPU (centromere protein U)
- CHEK1 (checkpoint kinase 1)
- CHEK2 (checkpoint kinase 2)
- CIT (citron rho-interacting serine/threonine kinase)
- DBF4 (DBF4-CDC7 kinase regulatory subunit)
- DEK (DEK proto-oncogene)
- DEPDC1 (DEP domain containing 1)
- DHFR (dihydrofolate reductase)
- DLGAP5 (DLG associated protein 5)
- ENPP2 (ectonucleotide pyrophosphatase/phosphodiesterase 2)
- EZH2 (enhancer of zeste 2 polycomb repressive complex 2 subunit)
- FABP5 (fatty acid binding protein 5)
- FABP7 (fatty acid binding protein 7)
- FBXO5 (F-box protein 5)
- FGFR4 (fibroblast growth factor receptor 4)
- GGCT (gamma-glutamylcyclotransferase)
- GINS1 (GINS complex subunit 1)
- GINS2 (GINS complex subunit 2)
- H2AX (H2A.X variant histone)
- HADH (hydroxyacyl-CoA dehydrogenase)
- HBB (hemoglobin subunit beta)
- HILPDA (hypoxia inducible lipid droplet associated)
- HMGB2 (high mobility group box 2)
- HMGCS1 (3-hydroxy-3-methylglutaryl-CoA synthase 1)
- HMMR (hyaluronan mediated motility receptor)
- IMPA2 (inositol monophosphatase 2)
- KIF11 (kinesin family member 11)
- KIF15 (kinesin family member 15)
- KIF18B (kinesin family member 18B)
- KIF20A (kinesin family member 20A)
- KIF4A (kinesin family member 4A)
- KPNA2 (karyopherin subunit alpha 2)
- LBR (lamin B receptor)
- LMNB1 (lamin B1)
- LSM6 (LSM6 homolog, U6 small nuclear RNA and mRNA degradation associated)
- MAD2L1 (mitotic arrest deficient 2 like 1)
- MCAM (melanoma cell adhesion molecule)
- MCM10 (minichromosome maintenance 10 replication initiation factor)
- MCM2 (minichromosome maintenance complex component 2)
- MCM3 (minichromosome maintenance complex component 3)
- MCM4 (minichromosome maintenance complex component 4)
- MCM5 (minichromosome maintenance complex component 5)
- MCM6 (minichromosome maintenance complex component 6)
- MELK (maternal embryonic leucine zipper kinase)
- MKI67 (marker of proliferation Ki-67)
- MSH6 (mutS homolog 6)
- NCAPG (non-SMC condensin I complex subunit G)
- NCAPG2 (non-SMC condensin II complex subunit G2)
- NCAPH (non-SMC condensin I complex subunit H)
- NEIL3 (nei like DNA glycosylase 3)
- NEK2 (NIMA related kinase 2)
- NR2F2 (nuclear receptor subfamily 2 group F member 2)
- PAICS (phosphoribosylaminoimidazole carboxylase and phosphoribosylaminoimidazolesuccinocarboxamide synthase)
- PBK (PDZ binding kinase)
- PCLAF (PCNA clamp associated factor)
- PHGDH (phosphoglycerate dehydrogenase)
- PLK1 (polo like kinase 1)
- PLK4 (polo like kinase 4)
- POLD2 (DNA polymerase delta 2, accessory subunit)
- POLE2 (DNA polymerase epsilon 2, accessory subunit)
- PRDX4 (peroxiredoxin 4)
- RFC3 (replication factor C subunit 3)
- RHOBTB3 (Rho related BTB domain containing 3)
- RPIA (ribose 5-phosphate isomerase A)
- SELENBP1 (selenium binding protein 1)
- SKP2 (S-phase kinase associated protein 2)
- SLC39A8 (solute carrier family 39 member 8)
- SPC25 (SPC25 component of NDC80 kinetochore complex)
- STMN1 (stathmin 1)
- SUV39H1 (SUV39H1 histone lysine methyltransferase)
- SYNCRIP (synaptotagmin binding cytoplasmic RNA interacting protein)
- THAP11 (THAP domain containing 11)
- TMEM97 (transmembrane protein 97)
- TNC (tenascin C)
- TOP2A (DNA topoisomerase II alpha)
- TPX2 (TPX2 microtubule nucleation factor)
- UBE2C (ubiquitin conjugating enzyme E2 C)
- WEE1 (WEE1 G2 checkpoint kinase)
- YKT6 (YKT6 vesicular SNARE protein)
